# CPC005 A549 6H-hydrocortisone phosphate triethylamine-10.0

Organism: Homo sapiens
Source: Enrichr library LINCS L1000 Chem Pert
Set type: genes differentially expressed after treatment with a drug or compound
Resource: https://clue.io/

Up-regulated or higher (54):
- PLCB3 (phospholipase C beta 3)
- HLA-DRA (major histocompatibility complex, class II, DR alpha)
- BCL6 (BCL6 transcription repressor)
- CDC14B (cell division cycle 14B)
- KAZN (kazrin, periplakin interacting protein)
- HBS1L (HBS1 like translational GTPase)
- NPY (neuropeptide Y)
- APOC4 (apolipoprotein C4)
- PRCP (prolylcarboxypeptidase)
- FAM234B (family with sequence similarity 234 member B)
- CCDC59 (coiled-coil domain containing 59)
- CD44 (CD44 molecule (IN blood group))
- FBXO21 (F-box protein 21)
- ITGBL1 (integrin subunit beta like 1)
- ATP8A1 (ATPase phospholipid transporting 8A1)
- GLP2R (glucagon like peptide 2 receptor)
- ADM (adrenomedullin)
- ENPP1 (ectonucleotide pyrophosphatase/phosphodiesterase 1)
- ZWINT (ZW10 interacting kinetochore protein)
- IFNA2 (interferon alpha 2)
- CEP72 (centrosomal protein 72)
- CBLL1 (Cbl proto-oncogene like 1)
- LGI1 (leucine rich glioma inactivated 1)
- ARID5B (AT-rich interaction domain 5B)
- ANAPC5 (anaphase promoting complex subunit 5)
- TRIM13 (tripartite motif containing 13)
- SLC5A6 (solute carrier family 5 member 6)
- TMEM230 (transmembrane protein 230)
- KCNMA1 (potassium calcium-activated channel subfamily M alpha 1)
- ARFIP1 (ARF interacting protein 1)
- LSM14A (LSM14A mRNA processing body assembly factor)
- LINC01565 (long independently transcribed non-coding RNA 1565)
- NFIB (nuclear factor I B)
- CD40 (CD40 molecule)
- RASGRF1 (Ras protein specific guanine nucleotide releasing factor 1)
- AP1M2 (adaptor related protein complex 1 subunit mu 2)
- DHRS12 (dehydrogenase/reductase 12)
- JAK3 (Janus kinase 3)
- ARHGAP32 (Rho GTPase activating protein 32)
- NXT1 (nuclear transport factor 2 like export factor 1)
- EGOT (eosinophil granule ontogeny transcript)
- APMAP (adipocyte plasma membrane associated protein)
- WSB2 (WD repeat and SOCS box containing 2)
- ZNF329 (zinc finger protein 329)
- GNAQ (G protein subunit alpha q)
- ZNF287 (zinc finger protein 287)
- C11orf71 (chromosome 11 open reading frame 71)
- DYRK1B (dual specificity tyrosine phosphorylation regulated kinase 1B)
- LAP3 (leucine aminopeptidase 3)
- WNT7A (Wnt family member 7A)
- ACSBG1 (acyl-CoA synthetase bubblegum family member 1)
- BUB1 (BUB1 mitotic checkpoint serine/threonine kinase)
- IL17RC (interleukin 17 receptor C)
- ATF4 (activating transcription factor 4)

Down-regulated or lower (30):
AKR1C1, HHEX, UBE3C, GRIN1, ALX3, NOLC1, CNOT7, SH3BP5, XBP1, CLDN7, CMKLR1, PSMC6, KCND3, CHST3, TSPAN3, PTK2B, ARHGEF2, NIPSNAP1, KLF2, MTHFD2, DHRS2, APOC1, FDFT1, LYRM1, EML3,
DMAC2, RAC2, ANKRA2, PPP1CA, PGGT1B
